Organism: Homo sapiens
Source: Enrichr library LINCS L1000 Chem Pert
Set type: genes differentially expressed after treatment with a drug or compound
Resource: https://clue.io/

Up-regulated or higher (84):
ABCC3, ABHD4, AGR2, ALDH6A1, AQP1, ARL6IP5, ASNS, ASS1, CALCOCO1, CCNG2, CFB, CHI3L1, COL1A1, COL4A5, COL5A2, DAB2, DHRS3, EFEMP1, EPHX1, FN1, FOXO4, GABARAPL1, GOLGA8H, GRN, GSN,
GUSBP3, HBP1, HDAC6, HMG20B, HMOX1, IFI6, IFIT1, IFITM1, IFITM2, IGBP1, IRF9, ITGAV, ITM2C, JUP, KRT7, LAMP2, LDOC1, LETMD1, LOC100506168, LPAR6, LTBR, MAOA, ME1, MTMR11, MXD4,
NEAT1, NNMT, NUPR1, P4HTM, PBX1, PDGFD, PIK3R3, PLVAP, POLD4, POLR1D, POSTN, RETREG3, RSRP1, S100P, SAT1, SCNN1A, SECISBP2L, SERINC3, SLC2A10, SLC35E2B, SLC7A11, SMAD3, SRSF5, SSH3, SULT1A1,
TM7SF2, TMT1A, TSC22D3, TUG1, TXNIP, VAMP1, YBX3, ZIC1, ZNF451

Down-regulated or lower (71):
ABHD6, AEBP1, AGPAT5, AKAP12, BCHE, BNIP3, CCL2, CCND1, CD24, CDA, CDC25A, CDC6, CXADR, DTL, EIF5A, FADS1, FEN1, FOSL1, FXYD6, GCH1, GEM, GMNN, GPRC5A, HBEGF, HNRNPAB,
IGFBP3, IGL, IL13RA2, IL32, IMP3, JAG1, JMJD6, KRT13, KRT14, LTF, MAOB, MCM10, MMP12, MYBL2, NIBAN1, NOLC1, NOP16, PBK, PDE4B, PFKFB3, PFKP, PHLDA1, PHLDA2, PPIF, PPP1R1A,
PRKCA, PRKCB, PSPH, RFC2, RFC5, RRM2, SERPINB2, SERPINE2, SFRP1, SHCBP1, SLC43A3, SOX11, STC1, TFRC, TIAM1, TMEM158, TSPAN8, TSPYL5, USP1, USP6NL, VRK1

Set: LJP006 HCC515 24H-GSK-1059615-3.33
